Organism: Homo sapiens
Source: Enrichr library LINCS L1000 Chem Pert Consensus Sigs
Set type: genes differentially expressed after treatment with a drug or compound
Resource: https://maayanlab.cloud/sigcom-lincs/#/Download

Up-regulated or higher (247):
ABCC4, ABL1, ADARB1, ADGRE5, AFP, AGBL5, AGTR1, AKR7A2, AKR7A3, APOBEC3B, ARHGAP44, ASPH, BDNF, BEX1, BIK, BPHL, BSG, C2CD5, CASP2, CBS, CCDC47, CCL5, CCNB2, CD200, CD44,
CDC20, CDC45, CDCA4, CDHR1, CDKAL1, CEACAM7, CFB, CGA, CHI3L1, CHRNA9, CHST2, CIDEA, CKB, CLDN3, CLEC7A, CLGN, COL1A2, COL4A3, COL4A5, COL4A6, COLEC12, CP, CPE, CPS1, CST6,
CTNND1, CXCL10, CXCL11, CXCL2, CXCL3, CXCL9, DACH1, DCT, DEAF1, DEGS1, DHCR24, DLK1, DLX2, DNPH1, DOCK4, DPM3, DPYSL3, DSC1, DUSP2, EGR3, EHMT2, EIF2S3, EIF5A, EPHB2, EPHX2,
EXPH5, EXT1, FABP5, FADS1, FANCL, FASN, FEN1, FGFR2, FGFR4, FOLR1, FOSB, FST, FXYD2, GAL, GAS1, GATA2, GBP1, GMPR, GNAI1, GNG4, GOLM1, GPR37, GTF2I, HIRA, HLTF,
HMG20B, HMGN4, HMOX1, HNRNPR, IDO1, IFI44L, IFI6, IFITM1, IFITM2, IFITM3, IFT57, IGF2BP3, IGFBP3, IGSF6, IL6, IL7R, INA, INSL4, ISYNA1, KIF20A, KYNU, LAMB1, LDOC1, LGALS3BP, LIMCH1,
LOXL2, MAGEA12, MAGEA3, MAGEA6, MAGEB2, MCM5, MDK, MEIS1, MEIS2, MINPP1, MLF1, MN1, MOK, MRPL12, MRPS16, MSMB, MYLK, MYOF, NBL1, NCAPD3, NEK2, NETO2, NID2, NLRP2, NMU,
NNMT, NPIPB3, NPTX2, NR2F1, NR4A2, NREP, NTS, NUAK1, NUSAP1, NVL, OAS1, OAS3, ORC1, P3H2, P3H4, PAK1, PAPSS2, PBX3, PCP4, PCSK1, PDHX, PEG10, PIEZO2, PLA2G7, PLAGL1,
PLCXD1, PLPP2, PNMA8A, POLR2I, PPOX, PRAME, PRIM1, PRKAR2B, PRKCA, PRKCB, QPCT, RAB31, RNF144A, RNF43, RNF5, ROBO1, RPS4Y1, RRM1, RRM2, RTN1, SELL, SEZ6L2, SGCE, SIRT3, SKP2,
SLAMF7, SLC16A1, SLC16A5, SLC16A6, SLC43A3, SLIT2, SMC1A, SMCO4, SNAP25, SNX10, SOX11, SPARC, SPOCK1, SPON1, SRC, SRD5A1, ST6GALNAC5, STT3A, TAF9B, TAL1, TCEAL9, TCTA, TFPI2, TGFBI, TGM2,
TIMP1, TLE4, TM4SF1, TMEM158, TMSB15A, TNC, TNFAIP3, TNS3, TOP2A, TPM2, TRAPPC3, TRIP13, TSC22D1, TSPAN4, TTI1, TYMP, UBE2C, WT1, WWTR1, ZBTB20, ZKSCAN1, ZNF652

Down-regulated or lower (249):
KRT19, CXCL12, ANO1, TACSTD2, FABP4, RSRC2, SLPI, PMAIP1, ARMCX3, UGCG, CBFB, NPY1R, CASP7, CHIC2, IGFBP4, MAP2K1, MAN2A1, GALNT3, UAP1, SMYD2, ABCA8, ASPA, FGF9, PMP2, NHERF1,
KRT5, MT1H, OSER1, HSPH1, RMND1, MGAM, DEFB1, OSBPL1A, ST3GAL6, CRYAB, KRT16, G0S2, MFAP3L, E2F2, LTF, AKTIP, SLC6A14, PLCB3, SH3YL1, TMBIM1, SERPINA5, TP63, MATN2, ITM2C, HSPA8,
LAMB3, AQP3, ADCY9, CEACAM6, ITGB4, BPI, ENTPD3, TXNDC9, PI3, FBXL12, TSPYL5, NDRG1, LASP1, ACKR3, PLIN2, WIF1, PLA2G2A, VAPA, DNAJB9, MS4A3, FCGRT, SLC19A2, F3, ANKRD46, MT1M,
MT1F, ITGAE, KRT23, GLDC, PADI2, S100A11, BDH2, MEF2C, TGFBR2, S100A12, SPATS2L, BATF, LAMC2, CENPE, ESR1, NCF4, EEIG1, KRT14, MT1G, ATP1A1, PLLP, FXYD3, SPRR1B, PFKFB3, MAPK13,
KRT15, SERPINB5, CEACAM8, DPEP1, PRG2, EFHD1, MT1X, IST1, GRAMD2B, RPS26, JAM2, INSR, HAO2, TCIM, ABCG2, SLC2A5, PLTP, GPER1, GBA3, HOMER1, NSA2, SORL1, TNIP1, HPD, SERPINB2,
ETNPPL, HAMP, CLDN10, MYO5A, KLK10, ALDOB, S100P, GSTA1, F2RL1, HSPB8, TGFBR3, TRIM22, GPM6B, SPP1, RBM34, CD59, KRT6B, KLHL24, NMB, MSX1, RASSF2, KRT6A, AQP1, CXCL14, MME,
SSBP2, S100A10, HBEGF, ABCB1, MSRA, NMRK1, SCGB2A2, ITM2A, MAN1A1, CAPN3, PLCG2, COX4I1, PLEKHB1, SQSTM1, SEC62, SPRR2B, ANXA10, TMPRSS4, PIP5K1B, MAN2B1, S100A8, CARMIL1, HSPD1, ARMCX6, SLN,
ARPC5L, STAP2, VAMP8, PIK3R1, GCA, HIP1R, MT1HL1, RGL1, RAB11FIP3, RNASET2, IL17RB, PLP1, TPD52L1, SCRG1, MAL, DSG3, TNNC1, TCN1, HP, HSP90B1, TGFA, ECM1, PSCA, PHLDA1, SPRR1A,
CYB5R1, AGT, LYPD3, CES1, VNN1, LYVE1, RHCG, RNASE1, BAG3, HSP90AA1, SPINT2, JMJD6, AGR2, S100A2, S100A9, KRT13, CD74, HLA-DRA, HPGD, RBMS1, FOLR2, HSPA2, RPS6KA2, ADIRF, SPRR3,
P4HA2, F13A1, DDIT3, MNAT1, EPCAM, MT1E, MT2A, MAP1LC3B, PKP2, CDKN1A, FAM13A, LAMA3, DEFA4, ARPP19, ITPRID2, AP1G1, EIF5, COX7A1, DCPH1, DDX21, EIF2AK3, HLA-B, CEACAM1, ELL2

Set: Anamorelin
